Set: CPD003 PC3 6H-pronethalol hydrochloride-10.0
Species: Homo sapiens
Database: Enrichr library LINCS L1000 Chem Pert
Set type: genes differentially expressed after treatment with a drug or compound
Resource: https://clue.io/

Up-regulated or higher (49):
- ADCY2 (adenylate cyclase 2)
- ADSS2 (adenylosuccinate synthase 2)
- AKR1C1 (aldo-keto reductase family 1 member C1)
- AKT3 (AKT serine/threonine kinase 3)
- ALDOB (aldolase, fructose-bisphosphate B)
- AP1M2 (adaptor related protein complex 1 subunit mu 2)
- APOC4 (apolipoprotein C4)
- ARHGAP33 (Rho GTPase activating protein 33)
- ASGR2 (asialoglycoprotein receptor 2)
- ASH1L (ASH1 like histone lysine methyltransferase)
- ATXN7L1 (ataxin 7 like 1)
- B3GALT1 (beta-1,3-galactosyltransferase 1)
- BNC2 (basonuclin zinc finger protein 2)
- BRCA2 (BRCA2 DNA repair associated)
- C2 (complement C2)
- CAPRIN2 (caprin family member 2)
- CBLB (Cbl proto-oncogene B)
- CDK5R1 (cyclin dependent kinase 5 regulatory subunit 1)
- CEP97 (centrosomal protein 97)
- CFAP298 (cilia and flagella associated protein 298)
- CHKA (choline kinase alpha)
- CIB2 (calcium and integrin binding family member 2)
- CLDN7 (claudin 7)
- DIPK2B (divergent protein kinase domain 2B)
- DLG3 (discs large MAGUK scaffold protein 3)
- DPT (dermatopontin)
- DTNB (dystrobrevin beta)
- EEF1D (eukaryotic translation elongation factor 1 delta)
- EHD1 (EH domain containing 1)
- EIF2D (eukaryotic translation initiation factor 2D)
- FAM222B (family with sequence similarity 222 member B)
- FASTKD2 (FASTK mitochondrial RNA regulator 2)
- FGFR2 (fibroblast growth factor receptor 2)
- FPR1 (formyl peptide receptor 1)
- GABRR2 (gamma-aminobutyric acid type A receptor subunit rho2)
- GATD3 (glutamine amidotransferase class 1 domain containing 3)
- HBB (hemoglobin subunit beta)
- IGF2R (insulin like growth factor 2 receptor)
- KCND3 (potassium voltage-gated channel subfamily D member 3)
- KLHL21 (kelch like family member 21)
- MBOAT7 (membrane bound acylglycerophosphatidylinositol O-acyltransferase MBOAT7)
- METTL4 (methyltransferase 4, N6-adenosine)
- NOC2L (NOC2 like nucleolar associated transcriptional repressor)
- PIK3R4 (phosphoinositide-3-kinase regulatory subunit 4)
- PRKCQ (protein kinase C theta)
- RAB27A (RAB27A, member RAS oncogene family)
- RPAP1 (RNA polymerase II associated protein 1)
- SLC25A16 (solute carrier family 25 member 16)
- SOX11 (SRY-box transcription factor 11)

Down-regulated or lower (56):
NRG1, ITGB4, HUNK, ANAPC5, SLC25A13, DHRS7, IL12A, SHCBP1L, IDUA, ARID4B, AHCYL2, KLHL9, BCLAF1, PTMA, H2BC8, PRAMEF11, CHPT1, PYGO1, CGA, GGCX, ATP6V0A1, PCNX1, PPP1CA, MTCL1, IPO9,
INSRR, NPM1, ALG8, FGFR3, DTNA, NPHS1, MVB12B, NPAS2, AQP1, QKI, GABPB1, ITGB5, SULT1E1, ATP2A3, HUS1, RETSAT, IGF1R, HAVCR1, KNG1, DBP, TM4SF1, PCBD1, FBXO9, HYAL4, NOX4,
ITPR1, HTR5A, TPI1, LOC145678, INO80B, MARS1
